# Hnrnpa21 Myogenic Fate Plasticity GSE152467 1

Organism: Mus musculus
Source: Enrichr library RNAseq Automatic GEO Signatures Mouse
Set type: genes differentially expressed between conditions of a GEO RNA-seq study

Up-regulated or higher (250):
A4galt, Ablim1, Acot7, Adarb1, Adgrf4, Adgrg1, Agmat, Anapc10, Angpt1, Angptl4, Ankrd13a, Ano1, Antxr1, Ap3d1, Aplp1, Aqp5, Arap2, Arf6, Atp9b, B3gnt9, Bclaf1, Bmper, Brinp3, Btla, C1qtnf3,
C1ra, C1rl, Ca3, Calm1, Cbs, Cbx6, Ccdc3, Ccdc9b, Ccn5, Ccnyl1, Cd302, Cdc42ep3, Cdhr1, Cebpb, Cep15, Cerk, Clcf1, Clu, Cmtm3, Cpeb1, Cplane1, Cpt1a, Crip1, Crip2, Cxcl12,
Cxcr4, Cyp1b1, Dbndd2, Dchs2, Ddit4, Ddx39a, Def6, Dhcr24, Dido1, Dnajc5, Dync2i1, Eeig2, Efcc1, Enpp3, Entpd2, Erg28, Esyt2, Exoc3l, Exoc8, Fads6, Fam161a, Fgd2, Galnt10, Galnt4, Gbp9,
Glt8d2, Gm10182, Gm14292, Gm14326, Gm14410, Gm15097, Gm4631, Gnao1, Gpr15lg, Gpr161, Gpx3, Gstm2, H3c14, Heatr3, Hexim1, Hsp90aa1, Htr2b, Ifi202b, Ifi204, Ift52, Ift70b, Il11ra1, Il33, Il4ra, Itsn2,
Jrk, Junb, Jup, Kcnk13, Klk1b26, Lasp1, Ldah, Lims2, Lmo1, Lox, Lpcat3, Lrrc75b, Lxn, Ly6a, Mal, Man1c1, Man2b1, Man2b2, Map3k14, Mapda, Mcm3, Mdfi, Meis3, Hgf, Met, Mgat3,
Mgat5, Mgll, Mmp14, Mmp23, Mgat2, Mss51, Mt1, Mxra8, Myo18b, Ncoa5, Nemf, Nfix, Nmnat2, Npepl1, Nsf, Nt5dc1, Ntn4, Olfml3, Ophn1, Or6c212, Pde8a, Pdlim2, Pdpn, Peg10, Pfkl,
Pgam1, Pgd, Phf21b, Pla2g15, Pla2g7, Pld1, Plekhg4, Pnp, Podnl1, Podxl, Pole2, Pop1, Prokr1, Prps1l3, Prr13, Ptgfrn, Ptprf, Pxylp1, Pygo1, Rap1gap, Rasl12, Rhob, Rida, Rin2, Rnaseh1,
Rnf150, Rnf170, Rpgrip1l, Rrm2, S100a4, Sack1a, Sack1h, Scara3, Scara5, Scml4, Scoc, Scx, Sdc1, Sdc3, Sectm1a, Sertad4, Sf3b6, Sgk1, Sh3bp2, Sh3d19, Shc2, Shroom1, Siah1a, Sipa1l1, Slc10a3,
Slc10a4, Slc35a5, Slc35e3, Slc39a9, Slc4a2, Slc60a2b, Smco3, Snx6, Sod3, Sox18, Spon2, Sptbn2, Srsf6, Supt7l, Syt13, Tafa5, Tap2, Thbs1, Tiam1, Tjp1, Tm4sf1, Tmeff2, Tmem18, Tmx1, Tns2,
Tns3, Trir, Tspoap1, Ttc8, Ttpal, Twf1, Ubtf, Ucp2, Ugdh, Ush1g, Usp40, Utp14b, Vamp8, Vipas39, Vsig10, Wdr83os, Ywhab, Zbtb7c, Zfp36l2, Zfp583, Zhx1, Zmynd8, Znfx1, Zswim4

Down-regulated or lower (250):
Mapkapk2, Slc22a17, Lzts1, Idh3a, Adcy8, Gm4366, Pawr, Zfp704, Pdlim3, Ube2e2, Ppargc1a, Cd59a, Nr4a1, Defb41, Gm14403, Glb1, Gabrb2, Trak1, Dock10, Pkia, Igtp, Stbd1, Mamdc2, Ccl9, Mrps30,
Cyfip2, Zfpm2, Tnfaip3, Zbtb47, Dmrt1, Satb1, Sema3c, Setbp1, Robo1, Btg3, Ndufs4, Git1, Rap1gds1, Apaf1, Dnaja4, Zmat3, Slco5a1, Isca1, Casd1, Pitpnc1, Kyat1, Spef1l, N4bp3, Lrrc51, Sfmbt2,
Mylk4, Rbfox1, Hmga1b, Fap, Slc39a8, Tspan2, Tmcc2, Ak5, Ptprm, Mmp15, Slc19a2, Mettl22, Osbp, Gdf15, Nr4a3, Nr1d1, Clk3, Cnr1, Rspo3, Atp2a3, Hivep1, Hdac9, Rgs8, Samd4, Ei24,
Tlcd4, Pitx2, Ptchd1, Slc12a2, Got1, Acsl1, Hoxc13, Rbm11, Cd109, Golga4, Ppm1k, Tmtc2, Ufl1, Mapk8ip3, Mitf, Plcd4, Irf2bp2, Pkp4, AA986860, Rftn2, Fzd4, Pdgfd, C9orf72, Zfr2, Acot6,
Cfap300, C1qbp, Adamts5, Gpd2, Hivep2, Gnb5, Nkain2, Myzap, Igdcc4, Tmem252, Myot, Fxr2, Svip, Phka1, Rabggtb, Tmem37, Ccng1, Pkdcc, Dhrs7c, Hddc2, Sema6c, Tbx1, Serpine2, Igf2bp2, Spink4,
Ddc, Zfp958, Etl4, Arl4a, Camk2d, Fras1, Dync1i1, Smtnl2, Dnm2, Dnaja3, Fgf7, Ttpa, Helb, Negr1, Popdc2, Csnk1g1, B3galt2, Cers4, Slc26a7, Syne1, Cdkl3, Cobl, Cln8, Actn2, Tagap1,
Akr1b7, Smpdl3a, Gnai1, Mybpc1, Frmd4b, Epdr1, Pknox2, Cluh, Chchd3, Me3, Clic5, Myh7b, Klf9, Plekhg1, Mrpl38, Hfe, Rftn1, Prob1, Unc93b1, Fut9, Ctnna3, Sspn, Smc5, 9330159F19Rik, Mta2,
Dtna, Ermard, Arhgap44, Pals2, Entrep1, Clpb, Sez6, Adamts12, Afap1l1, Stx11, Irgm2, Bex3, Fat2, Slc8a1, Lsm11, Cox7b2, Ptpn13, Dlg2, Lrrc75a, Akr1b8, Eral1, Ifrd2, Akr1b10, Srr, Pard3b,
Aen, Kif3a, Ovgp1, Col25a1, Sh2d4a, Gask1b, Spta1, Bean1, Gpr141, Epha7, Gjd4, Mef2c, Slitrk6, Lama2, Jarid2, Sort1, Zfp322a, Nrk, Slc2a4, Plcxd2, Lcorl, Mapkapk3, Parm1, Rab27b, Gm12247,
Tnik, Olfm3, Chchd7, Ppm1l, Pgm5, Insr, Scml2, Tmem229b, Ano5, Isl1, Id4, Etv1, Rorb, Rab3a, Fibin, Pabpc4, Pold2, 1700025G04Rik, Dusp22, B3gnt5, Ankrd50, Ano3, Ctc1, Psrc1, Ptp4a3

Study: GSE152467
